Organism: Homo sapiens
Source: Harmonizome dataset Tahoe Therapeutics Tahoe 100M Perturbation Atlas
Set type: drug perturbation
Association: gene-drug perturbation associations by differential expression of gene following drug perturbation
Measurement: gene expression by RNA-seq

Increased expression (100):
ERO1A, RBPJ, NUP58, SCD, UBR5, GBE1, GNPDA1, ATRN, KMT2C, FMNL2, HELZ, EGLN1, KDM3A, JARID2, RPS18, TPD52, PCBP2, CDC73, SREBF2, KDM6A, PIAS2, RPL3, CABIN1, CASC3, EPN2,
CHD7, SEC63, EFNA5, HACE1, VPS13A, PUM2, PDK3, ALDH7A1, CHSY1, DHFR, FAT1, SSBP2, BRD4, KDM1A, ARID2, TENT4A, DHX15, TET2, QKI, PALS2, CAMTA1, UBE2G2, PDPK1, SYNCRIP, MLLT10,
DYRK1A, PAN3, TRIO, BIRC6, MXI1, RNF145, PFKFB3, AUTS2, KDM7A, UBA6, MAPT, ECPAS, NPAS3, NAMPT, LPIN2, PARD3, SRSF4, LRBA, FAM168A, ZNF292, FAM13A, ARHGAP32, SMAP1, ORC4, HNRNPR,
ATP2B1, TMEM178B, SLC6A6, JAM3, RNF130, USP3, PPP2R2A, USP24, YEATS2, FHIP1A, PRRC2A, POU2F1, BNIP3, GYS1, FAM117B, NKTR, MIDEAS, SRP9, ADAR, CTDSPL2, HMGA1, PFKFB4, MED13L, MAST2, CDYL

Decreased expression (100):
GAPDH, HSP90AA1, TMSB10, SLIT2, ERBB4, ACTG1, RPS8, PTMA, TENM3, RPL23, CTNNA2, RPS27A, UBC, IFI6, RPS6, RPLP1, STAT1, RPS12, RPL26, EIF4G3, RPS3, CADM2, RIGI, RPL37A, RPL12,
IMMP2L, RPS21, ENO1, RPL11, NR2F1, B2M, RPL9, RPS19, EIF2AK2, RPL36, RPL28, CENPF, RPS17, JUN, RPL19, ZNF608, SOX4, TPT1, CTNNA3, BPTF, HSP90B1, VDAC1, RPS4X, RPS24, HMGB1,
RPL5, RPS11, RPLP2, RPS5, SERBP1, NALF1, RPS13, RPL34, MKI67, HNRNPA2B1, GNAS, DDX5, NUCKS1, TOP2A, FTL, ISG15, RPL31, RPL32, DNAJA1, HSPD1, RPS16, SEMA3D, RPL7A, VMP1, MCTP1,
ZBTB20, MYL12A, MLIP, ANKS1B, FBXL7, ZNFX1, RBM25, HSP90AB1, VCL, HNRNPU, RPL7, ID3, RACK1, RPL18, RPS15, PRICKLE1, RPL17-C18orf32, RPL35, NBEA, RPS25, S100A9, RPS14, ANKRD17, PABPC1, RPS29

Set: Dapagliflozin ((2S)-1,2-propanediol, hydrate)_C-33 A
Dapagliflozin ((2S)-1,2-propanediol, hydrate) perturbation in C-33 A cell line (Tahoe Therapeutics)
